Set: LJP005 A549 24H-crizotinib-10
Species: Homo sapiens
Database: Enrichr library LINCS L1000 Chem Pert
Set type: genes differentially expressed after treatment with a drug or compound
Resource: https://clue.io/

Up-regulated or higher (115):
ABCC3 ACAT2 ACSL1 ADRB2 ALDOC AMIGO2 ARMCX1 ARMCX2 ATP9A AZGP1 BEX1 BNIP3L CAMK2N1 CAV2 CCNG1 CCNG2 CD55 CD9 CES1 CITED2 COQ8A CPD CTSA CTSF CXCL5
CYFIP2 CYP1B1 CYP51A1 DDX17 DDX3Y DHCR24 DHCR7 DPP4 DUSP4 DUSP6 EBP EEF1A2 EIF1AY ELOVL6 ERG28 FAM50A FASN FAXDC2 FDFT1 FDPS FIS1 FOS GPR137B GSN H2AC6
HMGCR HMGCS1 HOPX HPGD IDI1 IDS INSIG1 IRS1 IRS2 KCNJ2 KCNN2 KLHL21 KRT14 LDLR LPIN1 LSS MAGI2 MAP3K8 MBP ME1 MINDY1 MME MSMO1 MTMR11 MYBPC1
MYO6 N4BP2L1 NEBL NSDHL OPTN PEG3 PERP PHYH PTN PXMP2 RAB40B RAP1GAP RRAGD SC5D SCD SELENOP SFRP1 SLC16A6 SLC16A7 SLC2A6 SMPDL3A SPP1 SQLE STXBP1 TENT5A
TFF3 TFPI TGFBR3 TIPARP TM4SF1 TM7SF2 TMEM135 TRIM2 TXNIP VAT1 VDAC1 WDR45 XYLT1 ZMAT3 ZNF185

Down-regulated or lower (112):
ACKR3, ADH5, ATAD2, AURKA, AURKB, BIRC5, BLM, BRCA1, CCN1, CCNA2, CCNB2, CCP110, CDC25A, CDC45, CDC6, CDH2, CDK1, CDK2, CEMIP, CENPA, CENPN, CENPU, CEP55, CKS1B, COL15A1,
COL1A2, COL3A1, COL5A1, CRIP2, CSRP2, CXCR4, DLGAP5, DNAJC9, DTL, EXO1, FANCI, FEN1, FKBP14, FOXM1, FUS, GGCT, GINS1, GINS2, GREM1, HELLS, ID1, ID3, IGFBP5, IGFBP7, KIF11,
KIF14, KIF15, KIF18B, KIF23, LDHB, LEF1, LIMS1, LSM5, LUM, MAD2L1, MCM10, MCM4, MELK, MKI67, MSLN, MYBL2, MYCBP, NCAPG, NCAPG2, NCAPH, NEK2, NOLC1, NUP107, NUSAP1, ODC1,
OIP5, ORC6, PBK, PCLAF, PHGDH, PLK4, POLE2, POLR3K, PPIH, PRAME, PRIM1, RAD51, RAD51AP1, RAD54B, RFC3, RFC4, RFC5, RFWD3, RRM2, SERPINE1, SHCBP1, SNRPA1, SPC25, SRGN, TFAM,
TK1, TMPO, TPX2, TRAPPC3, TRIP13, TUBB6, UBE2C, USP1, VRK1, WT1, ZWILCH, ZWINT
